# CPC005 A549 24H-n-formylmethionylalanine-10.0

Organism: Homo sapiens
Source: Enrichr library LINCS L1000 Chem Pert
Set type: genes differentially expressed after treatment with a drug or compound
Resource: https://clue.io/

Up-regulated or higher (60):
MYCBP, COMMD8, LIN7A, TBC1D1, NPHP4, KIAA0319L, TAF4, PHKA1, GPATCH8, HLA-DRA, PCBD1, IMPG1, MPP3, RENBP, ZCCHC24, PLXNB2, HUS1, DNMT1, MDN1, MPZL1, TXNRD1, ACD, GMFB, UBR7, BAG3,
HAVCR1, CD163, ITGA2, TM4SF1, NOTCH2, DTNA, SLC27A3, NPEPL1, CYP1A2, ENDOU, IQSEC3, ECPAS, CFTR, TM9SF1, REEP4, NTRK2, COPS8, CPOX, BICD2, CYP2E1, TAPBPL, KCNK5, IGHM, RPA1, FBXO7,
KCNMA1, TAFAZZIN, TM6SF1, PI3, IL13RA1, CAPG, IKZF1, EPHX2, APOBEC3A, DICER1

Down-regulated or lower (44):
- AHSA1 (activator of HSP90 ATPase activity 1)
- AKR1C1 (aldo-keto reductase family 1 member C1)
- AP3S2 (adaptor related protein complex 3 subunit sigma 2)
- APOA1 (apolipoprotein A1)
- ARHGAP25 (Rho GTPase activating protein 25)
- ATF4 (activating transcription factor 4)
- ATP5PO (ATP synthase peripheral stalk subunit OSCP)
- B9D2 (B9 domain containing 2)
- BABAM2 (BRISC and BRCA1 A complex member 2)
- BAD (BCL2 associated agonist of cell death)
- BCAT2 (branched chain amino acid transaminase 2)
- BCL7A (BAF chromatin remodeling complex subunit BCL7A)
- BCLAF1 (BCL2 associated transcription factor 1)
- BIRC3 (baculoviral IAP repeat containing 3)
- CA5BP1 (carbonic anhydrase 5B pseudogene 1)
- CASP10 (caspase 10)
- CIB2 (calcium and integrin binding family member 2)
- DOK4 (docking protein 4)
- EBP (EBP cholestenol delta-isomerase)
- GIPR (gastric inhibitory polypeptide receptor)
- GJB5 (gap junction protein beta 5)
- GUCY1B1 (guanylate cyclase 1 soluble subunit beta 1)
- GULP1 (GULP PTB domain containing engulfment adaptor 1)
- HLA-DRA (major histocompatibility complex, class II, DR alpha)
- HMGN2 (high mobility group nucleosomal binding domain 2)
- KDM3A (lysine demethylase 3A)
- NTRK2 (neurotrophic receptor tyrosine kinase 2)
- NXT1 (nuclear transport factor 2 like export factor 1)
- POLR1HASP (POLR1H antisense, pseudogene)
- REX1BD (required for excision 1-B domain containing)
- RNH1 (ribonuclease/angiogenin inhibitor 1)
- RRN3 (RNA polymerase I transcription factor RRN3)
- SEC22B (SEC22 homolog B, vesicle trafficking protein)
- SYK (spleen associated tyrosine kinase)
- VGLL4 (vestigial like family member 4)
- ZNF287 (zinc finger protein 287)
- ZNF839 (zinc finger protein 839)
- ZNF84 (zinc finger protein 84)
- ZNF93 (zinc finger protein 93)
- ZNHIT1 (zinc finger HIT-type containing 1)
- ZNRF4 (zinc and ring finger 4)
- ZP2 (zona pellucida glycoprotein 2)
- ZPBP (zona pellucida binding protein)
- ZRSR2 (zinc finger CCCH-type, RNA binding motif and serine/arginine rich 2)
